Organism: Homo sapiens
Source: Enrichr library LINCS L1000 Chem Pert
Set type: genes differentially expressed after treatment with a drug or compound
Resource: https://clue.io/

Up-regulated or higher (51):
HSPH1, SSTR3, CINP, ERC2, DICER1, ATF7IP2, TMEM258, SYNGR3, PLXNA1, IGF2R, CRTC3, C5, IGHM, PHGDH, INVS, CDHR1, MELK, APOB, KPNA1, ELAVL1, ALDH3A2, PCLAF, ERLIN1, CIB2, CENPC,
DBH, IL17RC, TBC1D1, PTK2B, CRY2, RNF34, ADH5, SIKE1, NREP, RBFOX1, SLC22A1, CNTFR, LIN7A, POLD4, LOXL1, ALDOB, DTL, BSPRY, MBNL2, ACOT9, CGGBP1, TADA3, HSP90B1, MAPRE3, APOE,
EED

Down-regulated or lower (54):
GRM5 CACNG4 FCGR2C AGK ABCC6 CACNG5 NOP14-AS1 ATP5MJ DUSP3 YRDC CES3 MAPKAPK2 RECK KIAA0509 DHRS2 CARMIL1 HCN2 COQ8A ASAP3 LSR PSMD9 HLA-DRA ATF4 MYL9 TCF12
AMDHD2 MYO10 CDC14B ABCC8 CLEC1B ATXN2L PDE4DIP CLN3 BAHCC1 TMEM230 PREPL REX1BD EIF5A DKK3 B4GALT7 KCNK5 ENPP1 CLDN18 DDX3X BORA TP53BP1 SPAG7 ARID5B DNAH6 ALPL
NUS1P3 PCM1 ARL4D ALDH9A1

Set: CPC006 HA1E 6H-isoliquiritigenin-10.0
